LJP005 A375 24H-CGP-60474-1.11
Homo sapiens, Enrichr library LINCS L1000 Chem Pert

Set type: genes differentially expressed after treatment with a drug or compound
Resource: https://clue.io/

Up-regulated or higher (176):
NUPR1, LRRC15, UCP2, TMEM14B, SERPINF1, NMU, CPM, AKAP8L, COL6A1, PBLD, GSTM3, ESR1, MME, FOS, ZFP36, KCNMA1, LDB2, RGS5, ADIRF, CPE, EXPH5, COL11A1, PCSK5, SELENOP, MMP1,
SCGB2A1, GADD45B, DEPP1, NQO2, OLR1, LRRC17, EGR1, FCER1G, THY1, MMP9, IGFBP3, SPARCL1, G0S2, ENPEP, ERBB4, RGS1, MMP11, ANGPTL2, GLUL, GUSBP3, ISG15, AIDA, SMYD3, XIST, COLEC12,
CFH, COL5A2, ECM2, RBP1, PLD3, LTBP1, UCHL1, COL1A2, LYN, MSRA, NID2, CAMP, HBB, CALD1, GPX3, STC1, GBP1, CTSZ, PDZD2, HILPDA, BSG, CFD, CCN2, RAB11FIP1, RARRES2,
GATA2, CXCL10, SOX17, CXCL9, PLAU, FMO2, SPINT2, ADAMTS1, MDFIC, FOSB, TWIST1, NR4A1, ACADM, VTCN1, ACKR3, NR4A2, EGFL6, CD52, SFRP4, TFPI, ANK3, ISYNA1, CA4, SULF1, BTG2,
JUNB, CCL8, RASGRP1, FLT1, IFITM1, ATF3, ASPN, EPAS1, TYROBP, COL3A1, THBS2, RSAD2, CD177, PRKAR2B, ADH1B, ITM2A, ACOT13, ENPP2, FKBP14, ZNF423, SELENBP1, CCL4, EGLN3, P2RX4, EPHX1,
S100A8, EDNRA, RGCC, FRY, PTN, ID2, PLVAP, CLU, PRF1, NCF2, HLA-DQA1, IL1R1, SERPING1, SYNE2, PLPPR4, NTS, ITFG1, IL7R, PTGS1, CADM1, AQP1, CILP, TSPAN7, TMT1A, FOLR1,
SDC2, CCL5, CXCL13, CCN1, RGS16, FBLN1, PALLD, KCNJ2, TRD, TPMT, SERPINA1, LTB, IDO1, TRDV3, LAMP3, TCF4, COL6A3, CTSS, SCNN1A, CD1E, HLA-DQB1, COL10A1, GULP1, TTC39A, EIF5A,
ALDH5A1

Down-regulated or lower (82):
- ATP1B1 (ATPase Na+/K+ transporting subunit beta 1)
- RRS1 (regulator of ribosome synthesis 1)
- RRAGA (Ras related GTP binding A)
- VGLL4 (vestigial like family member 4)
- KPNA2 (karyopherin subunit alpha 2)
- PIP4K2B (phosphatidylinositol-5-phosphate 4-kinase type 2 beta)
- HSPA8 (heat shock protein family A (Hsp70) member 8)
- KRT7 (keratin 7)
- JADE2 (jade family PHD finger 2)
- TBP (TATA-box binding protein)
- USP22 (ubiquitin specific peptidase 22)
- H2AX (H2A.X variant histone)
- PIK3R4 (phosphoinositide-3-kinase regulatory subunit 4)
- TIMM9 (translocase of inner mitochondrial membrane 9)
- NRIP1 (nuclear receptor interacting protein 1)
- TMEM97 (transmembrane protein 97)
- MARCKS (myristoylated alanine rich protein kinase C substrate)
- ATMIN (ATM interactor)
- TCN1 (transcobalamin 1)
- IST1 (IST1 factor associated with ESCRT-III)
- AURKA (aurora kinase A)
- PDS5A (PDS5 cohesin associated factor A)
- ZDHHC6 (zDHHC palmitoyltransferase 6)
- CANT1 (calcium activated nucleotidase 1)
- SCAND1 (SCAN domain containing 1)
- SLC38A2 (solute carrier family 38 member 2)
- NFIB (nuclear factor I B)
- NOL11 (nucleolar protein 11)
- SPINK1 (serine peptidase inhibitor Kazal type 1)
- TOMM70 (translocase of outer mitochondrial membrane 70)
- RAE1 (ribonucleic acid export 1)
- ADGRG6 (adhesion G protein-coupled receptor G6)
- TSC22D2 (TSC22 domain family member 2)
- TXLNA (taxilin alpha)
- PHLDA1 (pleckstrin homology like domain family A member 1)
- CCNA2 (cyclin A2)
- HOMER1 (homer scaffold protein 1)
- KIF14 (kinesin family member 14)
- SLC5A3 (solute carrier family 5 member 3)
- KRT6B (keratin 6B)
- TNPO1 (transportin 1)
- CLTA (clathrin light chain A)
- TNFRSF1A (TNF receptor superfamily member 1A)
- NET1 (neuroepithelial cell transforming 1)
- TUBB3 (tubulin beta 3 class III)
- PLIN2 (perilipin 2)
- DNAJA1 (DnaJ heat shock protein family (Hsp40) member A1)
- DKK1 (dickkopf Wnt signaling pathway inhibitor 1)
- CDC25A (cell division cycle 25A)
- GRWD1 (glutamate rich WD repeat containing 1)
- TIPARP (TCDD inducible poly(ADP-ribose) polymerase)
- HOXA5 (homeobox A5)
- PSCA (prostate stem cell antigen)
- UAP1 (UDP-N-acetylglucosamine pyrophosphorylase 1)
- KEAP1 (kelch like ECH associated protein 1)
- TBC1D4 (TBC1 domain family member 4)
- HSPH1 (heat shock protein family H (Hsp110) member 1)
- CDCA4 (cell division cycle associated 4)
- SERPINB5 (serpin family B member 5)
- SMAD3 (SMAD family member 3)
- CDC25B (cell division cycle 25B)
- TNFRSF10B (TNF receptor superfamily member 10b)
- UTP3 (UTP3 small subunit processome component)
- CDC20 (cell division cycle 20)
- CEBPZ (CCAAT enhancer binding protein zeta)
- ARHGEF2 (Rho/Rac guanine nucleotide exchange factor 2)
- PUF60 (poly(U) binding splicing factor 60)
- JMJD6 (jumonji domain containing 6, arginine demethylase and lysine hydroxylase)
- NOP56 (NOP56 ribonucleoprotein)
- TUBB4B (tubulin beta 4B class IVb)
- SNRPB2 (small nuclear ribonucleoprotein polypeptide B2)
- CSE1L (chromosome segregation 1 like)
- GTPBP8 (GTP binding protein 8)
- PCNA (proliferating cell nuclear antigen)
- S100P (S100 calcium binding protein P)
- FOSL1 (FOS like 1, AP-1 transcription factor subunit)
- MAPK6 (mitogen-activated protein kinase 6)
- TRIAP1 (TP53 regulated inhibitor of apoptosis 1)
- IRS2 (insulin receptor substrate 2)
- CDKN1A (cyclin dependent kinase inhibitor 1A)
- BAG3 (BAG cochaperone 3)
- AMD1 (adenosylmethionine decarboxylase 1)
